COBL
Homo sapiens, Harmonizome dataset LINCS L1000 CMAP CRISPR Knockout Consensus Signatures

cordon-bleu WH2 repeat protein.  (NCBI Entrez Gene Database, 23242)

Link: https://ncbi.nlm.nih.gov/gene/23242
Set type: gene perturbation
Association: gene-gene associations by differential expression of gene A following perturbation of gene B
Measurement: gene expression by L1000 assay

Increased expression (248):
IGFBP5, NFATC3, KRT19, MGP, TGFBI, LTF, ZBTB18, POSTN, ASPN, SPARCL1, RRAGA, SCD, SERPINF1, MARCKSL1, LEF1, LYZ, TMEM158, ID1, C3, PMP22, EPCAM, COL15A1, TNC, CXCL9, A2M,
METRN, FBLN1, PCNA, MAGEA3, PAN2, AEBP1, CTSH, CPA3, RNASE6, SRPX, FSTL1, TESC, BRCA1, CILP, TIMP3, TPSAB1, CCL19, TXLNA, TTN, COL6A3, CHI3L2, COL6A2, NUSAP1, ADGRF5, TBC1D31,
CRISPLD2, SLC24A3, DNMT1, SPARC, COL1A2, FABP4, PRRX1, CFD, SCD5, CDH1, PBX1, NIBAN1, NEK2, AGR2, HLA-DQA1, PCDH9, ITGAE, CNN3, ALOX5, CST3, PURA, CD302, HHEX, SERPINA1, CEACAM6,
S100P, APOA2, COL5A2, ADCY1, KDM5D, ACO1, HLA-DMB, EPB41L4B, NELL1, HNRNPA3, LMNB2, PHLDA1, THBS4, G0S2, EPS8, PDLIM3, HLA-DPA1, MYBL1, FUBP1, SORD, LMO3, INHBB, MXRA7, GOLM1, PSRC1,
COQ8A, PDGFC, GNAS, RERE, ATP2A2, ANKRD10, GALNT12, PTPRN2, KIF18B, AKAP7, VCAN, COL6A1, TSPAN7, ABCC3, ESPL1, IRS1, CCNA2, TMX4, LUM, FARP1, DPT, PTCH1, LHFPL6, FADS1, COL4A3,
IGFBP1, SERPINE2, SQLE, USP13, RIN2, CADM1, DES, HOPX, PNN, JPT2, CRKL, CD2, BGN, PKIA, C1R, TNS3, ACTA1, PRIM1, GPX3, CCR2, ACTA2, APOD, RAMP3, ZBTB16, RGL2,
DYNLL1, KANK2, DHCR24, ZEB1, IKBKE, LAMC1, SNX5, ALDH2, DPYSL3, RACGAP1, SLC25A15, SYNM, TGM2, PLN, GNG12, GNA11, IRF8, FRZB, AHSG, IFT81, AOC3, TMT1A, MS4A6A, LMOD1, ENTPD1,
HSPG2, RXRA, DLG5, TRMT5, SLC27A3, ZWINT, HACD3, MYL2, SLN, UAP1, SH3BP4, RAB25, RANBP1, SMCHD1, ADAM9, ANXA5, DGKD, FAM111A, IRS2, APOBEC3G, THAP12, VOPP1, ZNF266, MMP11, TIMELESS,
JAG1, SPOCK1, GALNT3, HERPUD1, TBC1D16, APBA2, CSGALNACT1, CDK2AP1, CKM, SMARCC2, RBM47, CPB1, CCL2, TYMS, CBX6, REV3L, CTNNAL1, HBB, MAD2L1, DDR2, TNNC2, MFAP4, TARDBP, NIPSNAP2, PHACTR2,
FBLN2, TOP2A, CETN2, PRDX2, CEL, HMGB2, OPHN1, CD46, ELN, CBX1, ARL6IP1, BTN3A2, LIMCH1, NDC80, PPARG, CERK, DKK1, ACSL5, MAGEA12, CEP55, NEMP1, SRSF7, CAV1

Decreased expression (250):
WDR7, DEFB1, KLK10, F2RL1, KRT14, IFI27, ALDH7A1, ASS1, AHNAK2, SCG5, SYT1, SST, EIF5, STAT3, PDZK1IP1, HMOX1, HSPA2, KLK5, EMX2, TAC1, CA12, CCNA1, IFITM3, IFITM1, BAMBI,
PENK, IFITM2, CRYAB, GPR137B, AKAP8, SNAP25, KLK8, SLC4A4, HSPA1A, VNN1, ISG20, KLK7, NSG1, YPEL5, LCN2, PIEZO2, SERPINB2, KLK6, KLK11, DUSP11, MCL1, PCK1, FGFR1, RABAC1, STK10,
MVP, TAGLN2, CRABP2, PTHLH, SCGB2A1, PDZD2, NUDT9, STMN2, MATN2, GALNT14, CLTB, PPP1R15A, EIF5A, ARG1, EIF2S3, KLF6, SLC39A8, TIMM22, IFIT3, FLRT3, SERPINB8, OPTN, RCAN1, SLPI, GPR88,
CLDN10, WASL, BCL3, MOAP1, CALB1, AKIRIN1, CRYM, ETNPPL, ADAMTS1, RGS4, BPHL, FOSL2, DSC1, GET3, MEG3, CXCL8, CARD10, ADAM10, TSPAN3, ARMCX1, RALA, INA, SERPINB1, PAPSS2, CALML5,
EDN1, RIPK2, PXDN, HTRA1, MFAP3L, TNFSF10, POLR2I, EFNA1, ATXN3, IER3, RRAGC, KRAS, NDRG1, AK4, RAB11FIP1, PPFIBP1, AKR1B10, MAGT1, CHST15, TYRP1, ACKR3, KLF2, ALDH8A1, ETNK1, INPP4B,
SMAD3, NEFM, CTSD, BMP2, HOXC10, GATA6, ANO1, VPREB1, PRUNE2, TNFRSF10B, IL36G, BMP4, KLF5, MME, RNF167, CDYL, CEBPD, ATP5MJ, SP110, ANO3, ANK3, FBN2, MYRF, MPHOSPH6, MAFF,
UGT2A3, BBX, EGR3, BBOX1, SLC12A2, HOXD1, JUNB, PELI1, PPP2R2B, PPP2R3A, LEFTY1, SLC17A5, PHACTR1, AP1S1, HAL, ZC3H12A, ARMCX2, MMP10, SPON1, GOLT1B, ALPP, IFIT1, ZCCHC2, RAP1B, SS18,
NRIP3, BAX, GPER1, NVL, QPRT, AK5, FUT8, CSRP1, DRAM1, PNMA8A, SV2C, EIF4EBP1, MBL2, PRSS21, PMVK, SARS1, CYB5R2, GAL, ALCAM, CPM, PREPL, APLP1, PDCD4, THBS1, H2BC5,
VPS4B, CA2, ATP2B1, TCP11L1, UXT, OLFML2A, HIGD2A, XBP1, ATF3, LY6G6C, CRABP1, FMO1, SPINK1, DDA1, EIF3F, RSL1D1, SERPINB6, SELE, TPM4, GABRA2, OXA1L, RAPGEF5, RAB8B, LCE2B, L1CAM,
ZNF394, FBXW7, FRMD4B, COG7, SIX3, L1TD1, CXCL6, RAPGEF2, LORICRIN, ADGRL2, DOK5, IFIH1, MAP2, RIOK3, PLIN3, SIK1, AGPS, IRF1, MS4A12, PGLS, ZEB2, LSM5, TPBG, NAT1, BCAT1
